Gene list: zalcitabine-7352
Species: Homo sapiens
Database: Harmonizome dataset CMAP Signatures of Differentially Expressed Genes for Small Molecules
Set type: small molecule perturbation
Association: gene-small molecule associations by differential expression of gene following small molecule perturbation
Measurement: gene expression by microarray

Increased expression (99):
- ADAP1 (ArfGAP with dual PH domains 1)
- ALOXE3 (arachidonate epidermal lipoxygenase 3)
- AP1S2 (adaptor related protein complex 1 subunit sigma 2)
- APOBEC3A (apolipoprotein B mRNA editing enzyme catalytic subunit 3A)
- ARNT (aryl hydrocarbon receptor nuclear translocator)
- ARTN (artemin)
- ATXN2L (ataxin 2 like)
- BTRC (beta-transducin repeat containing E3 ubiquitin protein ligase)
- CABIN1 (calcineurin binding protein 1)
- CACNA1H (calcium voltage-gated channel subunit alpha1 H)
- CAMSAP1 (calmodulin regulated spectrin associated protein 1)
- CDC25C (cell division cycle 25C)
- CDC42 (cell division cycle 42)
- CEP162 (centrosomal protein 162)
- CIC (capicua transcriptional repressor)
- COL5A1 (collagen type V alpha 1 chain)
- CRYGD (crystallin gamma D)
- DIXDC1 (DIX domain containing 1)
- DMPK (DM1 protein kinase)
- DPYSL4 (dihydropyrimidinase like 4)
- DSCAM (DS cell adhesion molecule)
- DVL2 (dishevelled segment polarity protein 2)
- EPOR (erythropoietin receptor)
- FER (FER tyrosine kinase)
- FGFR4 (fibroblast growth factor receptor 4)
- FKBP1B (FKBP prolyl isomerase 1B)
- FUT7 (fucosyltransferase 7)
- FZD7 (frizzled class receptor 7)
- FZR1 (fizzy and cell division cycle 20 related 1)
- GLS (glutaminase)
- GNAO1 (G protein subunit alpha o1)
- GNG4 (G protein subunit gamma 4)
- GPR137 (G protein-coupled receptor 137)
- GSPT1 (G1 to S phase transition 1)
- HCAR3 (hydroxycarboxylic acid receptor 3)
- HPS1 (HPS1 biogenesis of lysosomal organelles complex 3 subunit 1)
- HTR4 (5-hydroxytryptamine receptor 4)
- IL6ST (interleukin 6 cytokine family signal transducer)
- INTS3 (integrator complex subunit 3)
- KIF1A (kinesin family member 1A)
- LMNA (lamin A/C)
- LRP3 (LDL receptor related protein 3)
- MAP3K9 (mitogen-activated protein kinase kinase kinase 9)
- MAPRE3 (microtubule associated protein RP/EB family member 3)
- MAST2 (microtubule associated serine/threonine kinase 2)
- MED16 (mediator complex subunit 16)
- MEIS2 (Meis homeobox 2)
- MGAT2 (alpha-1,6-mannosyl-glycoprotein 2-beta-N-acetylglucosaminyltransferase)
- MPPED2 (metallophosphoesterase domain containing 2)
- MTAP (methylthioadenosine phosphorylase)
- NBL1 (NBL1, DAN family BMP antagonist)
- NEBL (nebulette)
- NFKBIB (NFKB inhibitor beta)
- NPIPB3 (nuclear pore complex interacting protein family member B3)
- OR1D2 (olfactory receptor family 1 subfamily D member 2)
- PAOX (polyamine oxidase)
- PDAP1 (PDGFA associated protein 1)
- PDE3B (phosphodiesterase 3B)
- PDE4DIP (phosphodiesterase 4D interacting protein)
- PDLIM5 (PDZ and LIM domain 5)
- PIK3CD (phosphatidylinositol-4,5-bisphosphate 3-kinase catalytic subunit delta)
- PIN1 (peptidylprolyl cis/trans isomerase, NIMA-interacting 1)
- PMEL (premelanosome protein)
- POLL (DNA polymerase lambda)
- PTPN21 (protein tyrosine phosphatase non-receptor type 21)
- PXN (paxillin)
- RALGPS2 (Ral GEF with PH domain and SH3 binding motif 2)
- RAPGEF5 (Rap guanine nucleotide exchange factor 5)
- RNF125 (ring finger protein 125)
- RTEL1 (regulator of telomere elongation helicase 1)
- RTN2 (reticulon 2)
- RUNDC3B (RUN domain containing 3B)
- RUNX1 (RUNX family transcription factor 1)
- SAP30 (Sin3A associated protein 30)
- SCN10A (sodium voltage-gated channel alpha subunit 10)
- SCRN3 (secernin 3)
- SIPA1L1 (signal induced proliferation associated 1 like 1)
- SIRPA (signal regulatory protein alpha)
- SIX2 (SIX homeobox 2)
- SLC22A4 (solute carrier family 22 member 4)
- SLC25A21 (solute carrier family 25 member 21)
- SLC35A2 (solute carrier family 35 member A2)
- SMARCD1 (SWI/SNF related BAF chromatin remodeling complex subunit D1)
- SRCAP (Snf2 related CREBBP activator protein)
- SULT2A1 (sulfotransferase family 2A member 1)
- SUN1 (Sad1 and UNC84 domain containing 1)
- TAF9B (TATA-box binding protein associated factor 9b)
- TBX19 (T-box transcription factor 19)
- TENT5C (terminal nucleotidyltransferase 5C)
- TMPRSS2 (transmembrane serine protease 2)
- TRAF3 (TNF receptor associated factor 3)
- TRIB2 (tribbles pseudokinase 2)
- TRIM3 (tripartite motif containing 3)
- TSC22D4 (TSC22 domain family member 4)
- VPS13D (vacuolar protein sorting 13 homolog D)
- WWTR1 (WW domain containing transcription regulator 1)
- ZBTB6 (zinc finger and BTB domain containing 6)
- ZC3H7B (zinc finger CCCH-type containing 7B)
- ZNF324 (zinc finger protein 324)

Decreased expression (98):
A4GALT, ACTR3B, ADAM15, ADCY7, ADGRE5, AGPAT3, APBB3, ARHGAP5, ARHGEF1, BEX4, C5, CCDC69, CLN6, CRYBB2P1, CRYBG3, CSTA, CTAGE9, DAPP1, DMTN, DNALI1, DRD1, EDEM2, EFNA3, ERMAP, EXD3,
FAAH, FBXO31, GBP2, GNG7, GNL3LP1, GUCY1B2, H1-4, H2AC18, HLA-J, HP1BP3, HPN, HSPA1L, IFI6, IFITM1, IPO8, IRF1, ISG20, ITPKB, KDM5C, KLHL25, KMT5A, KRT24, KYAT1, MAFB, MAGI1,
MAP3K2, MATCAP2, MITF, NBEAL2, NCS1, NEAT1, OR7E156P, OSMR, PARP12, PHLPP1, PLA2G3, PLD2, R3HCC1L, RIGI, RNF19A, RPAP1, SARS2, SAV1, SDC3, SEMA4D, SLC26A6, SMIM8, SNAI2, SNAPC2, SPATA2L,
STAG3L4, SYTL2, TAOK1, TPRA1, TRAIP, TRIM25, TSSC4, USB1, USP5, VASH1, VASH2, WDCP, WDR25, WDR76, ZKSCAN3, ZMAT5, ZNF134, ZNF227, ZNF506, ZNF623, ZNF654, ZNF747, ZNF839
